Set: Glycyrrhizic acid_HepG2/C3A
Species: Homo sapiens
Database: Harmonizome dataset Tahoe Therapeutics Tahoe 100M Perturbation Atlas
Description: Glycyrrhizic acid perturbation in HepG2/C3A cell line (Tahoe Therapeutics)
Set type: drug perturbation
Association: gene-drug perturbation associations by differential expression of gene following drug perturbation
Measurement: gene expression by RNA-seq

Increased expression (100):
FNDC3B, SLC38A2, TF, EEF1G, FN1, APOB, SERPINE1, SPTBN1, ERRFI1, TM4SF1, SDC4, GPC3, EML4, MDM2, EEF2, PTPRM, RPL23, PTTG1IP, RPL9, RPS6, RPL11, CCNL1, VPS54, HSP90AA1, SLC6A14,
SESTD1, FAT1, RPS19, TFPI, SAMD4A, MSI2, MAP4K4, RPS29, TRIO, SCD, RPL17-C18orf32, A2M, RPS11, ROBO1, PSME4, NACA, RPL34, RNF19A, RPL13A, RPS21, CPE, ZMIZ1, PARD3, FBF1, RPL37,
RERE, MYH9, AFDN, GMDS, MAML2, RPL12, RPS23, TNFAIP3, SOD2, MTSS1, MAGI2, NEDD4L, PUM2, NPAS2, UBR4, DTNA, HSPA5, C3, RPS2, RPL27, ATXN1, RPS13, RALGAPA2, CTNNA1, RPL26,
MAN1A1, IQSEC1, PPP2R2A, AHR, EPS8, NFAT5, DOCK4, ZFAND3, SLC23A1, FUS, RPL4, BHLHE40, TMEM123, ATP13A3, EXT1, PABPC1, PTPN12, WNK1, ABCA1, SETD5, TOP1, ANKRD12, WAC, ARHGAP9, ELL2

Decreased expression (100):
- SERPINA1 (serpin family A member 1)
- TIMP1 (TIMP metallopeptidase inhibitor 1)
- IGF2 (insulin like growth factor 2)
- FTL (ferritin light chain)
- AKAP12 (A-kinase anchoring protein 12)
- TMSB10 (thymosin beta 10)
- HSP90AB1 (heat shock protein 90 alpha family class B member 1)
- PLIN2 (perilipin 2)
- NDRG1 (N-myc downstream regulated 1)
- APOE (apolipoprotein E)
- RPL31 (ribosomal protein L31)
- STAT1 (signal transducer and activator of transcription 1)
- CST3 (cystatin C)
- VCL (vinculin)
- FOXP1 (forkhead box P1)
- SERPINA3 (serpin family A member 3)
- ITGB1 (integrin subunit beta 1)
- XRCC5 (X-ray repair cross complementing 5)
- RPS12 (ribosomal protein S12)
- BBX (BBX high mobility group box domain containing)
- PLCB1 (phospholipase C beta 1)
- LYZ (lysozyme)
- TTC3 (tetratricopeptide repeat domain 3)
- BRD4 (bromodomain containing 4)
- IFIH1 (interferon induced with helicase C domain 1)
- PLA2G2A (phospholipase A2 group IIA)
- SMYD3 (SET and MYND domain containing 3)
- ANKRD1 (ankyrin repeat domain 1)
- NFE2L2 (NFE2 like bZIP transcription factor 2)
- STC2 (stanniocalcin 2)
- PLOD2 (procollagen-lysine,2-oxoglutarate 5-dioxygenase 2)
- CALM1 (calmodulin 1)
- GBE1 (1,4-alpha-glucan branching enzyme 1)
- BPIFB2 (BPI fold containing family B member 2)
- LRRFIP1 (LRR binding FLII interacting protein 1)
- TMOD3 (tropomodulin 3)
- ZFP36L1 (ZFP36 like 1 zinc finger CCCH-type)
- RYBP (RING1 and YY1 binding protein)
- NPM1 (nucleophosmin 1)
- DDX46 (DEAD-box helicase 46)
- GLIPR1 (GLI pathogenesis related 1)
- IFI6 (interferon alpha inducible protein 6)
- RIGI (RNA sensor RIG-I)
- CDK13 (cyclin dependent kinase 13)
- RPS5 (ribosomal protein S5)
- GLRX (glutaredoxin)
- SLC20A2 (solute carrier family 20 member 2)
- ECE1 (endothelin converting enzyme 1)
- ROCK2 (Rho associated coiled-coil containing protein kinase 2)
- CCT6A (chaperonin containing TCP1 subunit 6A)
- LGALS3BP (galectin 3 binding protein)
- LPGAT1 (lysophosphatidylglycerol acyltransferase 1)
- P4HA1 (prolyl 4-hydroxylase subunit alpha 1)
- AKAP9 (A-kinase anchoring protein 9)
- MYO1E (myosin IE)
- CEP350 (centrosomal protein 350)
- PHF21A (PHD finger protein 21A)
- PTGES3 (prostaglandin E synthase 3)
- GCC2 (GRIP and coiled-coil domain containing 2)
- MT1X (metallothionein 1X)
- PNPT1 (polyribonucleotide nucleotidyltransferase 1)
- IGFBP1 (insulin like growth factor binding protein 1)
- MT1G (metallothionein 1G)
- ITGA6 (integrin subunit alpha 6)
- HELZ2 (helicase with zinc finger 2)
- FAM107B (family with sequence similarity 107 member B)
- LARP4B (La ribonucleoprotein 4B)
- SOS1 (SOS Ras/Rac guanine nucleotide exchange factor 1)
- BAZ2B (bromodomain adjacent to zinc finger domain 2B)
- RBBP6 (RB binding protein 6, ubiquitin ligase)
- NCOA1 (nuclear receptor coactivator 1)
- EHBP1 (EH domain binding protein 1)
- NSUN6 (NOP2/Sun RNA methyltransferase 6)
- EIF2AK3 (eukaryotic translation initiation factor 2 alpha kinase 3)
- YIPF5 (Yip1 domain family member 5)
- TPM1 (tropomyosin 1)
- LUC7L3 (LUC7 like 3 pre-mRNA splicing factor)
- HNMT (histamine N-methyltransferase)
- CCNC (cyclin C)
- KPNB1 (karyopherin subunit beta 1)
- UQCRH (ubiquinol-cytochrome c reductase hinge protein)
- GPHN (gephyrin)
- CUX1 (cut like homeobox 1)
- SUMF1 (sulfatase modifying factor 1)
- UBR2 (ubiquitin protein ligase E3 component n-recognin 2)
- RAD51B (RAD51 paralog B)
- POTEF (POTE ankyrin domain family member F)
- UBE4A (ubiquitination factor E4A)
- FARP2 (FERM, ARH/RhoGEF and pleckstrin domain protein 2)
- WDR70 (WD repeat domain 70)
- GABARAPL2 (GABA type A receptor associated protein like 2)
- REEP3 (receptor accessory protein 3)
- IP6K1 (inositol hexakisphosphate kinase 1)
- SLC41A2 (solute carrier family 41 member 2)
- ZBTB7A (zinc finger and BTB domain containing 7A)
- TMEM87A (transmembrane protein 87A)
- COMMD10 (COMM domain containing 10)
- ERN1 (endoplasmic reticulum to nucleus signaling 1)
- PARP14 (poly(ADP-ribose) polymerase family member 14)
- BRD7 (bromodomain containing 7)
